Gene set: CPC019 PC3 24H-BRD-K94544211-10.0
Species: Homo sapiens
Database: Enrichr library LINCS L1000 Chem Pert
Set type: genes differentially expressed after treatment with a drug or compound
Resource: https://clue.io/

Up-regulated or higher (31):
- ABI2 (abl interactor 2)
- NEUROG3 (neurogenin 3)
- GAPDH (glyceraldehyde-3-phosphate dehydrogenase)
- APAF1 (apoptotic peptidase activating factor 1)
- NOS3 (nitric oxide synthase 3)
- APOE (apolipoprotein E)
- SDHAF3 (succinate dehydrogenase complex assembly factor 3)
- GTPBP8 (GTP binding protein 8)
- ATXN2L (ataxin 2 like)
- DCAF11 (DDB1 and CUL4 associated factor 11)
- TRPM3 (transient receptor potential cation channel subfamily M member 3)
- BAZ2A (bromodomain adjacent to zinc finger domain 2A)
- APOF (apolipoprotein F)
- ESR1 (estrogen receptor 1)
- ADH5 (alcohol dehydrogenase 5 (class III), chi polypeptide)
- C5 (complement C5)
- CEBPD (CCAAT enhancer binding protein delta)
- ASRGL1 (asparaginase and isoaspartyl peptidase 1)
- PTK2B (protein tyrosine kinase 2 beta)
- VPS26C (VPS26 endosomal protein sorting factor C)
- MT1G (metallothionein 1G)
- CCDC144A (coiled-coil domain containing 144A)
- PHGDH (phosphoglycerate dehydrogenase)
- ACSF2 (acyl-CoA synthetase family member 2)
- SNCA (synuclein alpha)
- RTN3 (reticulon 3)
- APEH (acylaminoacyl-peptide hydrolase)
- SMC1A (structural maintenance of chromosomes 1A)
- DEFB1 (defensin beta 1)
- PPP6R1 (protein phosphatase 6 regulatory subunit 1)
- GEMIN4 (gem nuclear organelle associated protein 4)

Down-regulated or lower (39):
GUCY1A2, DDOST, TIMM17B, ZNF83, DEGS1, CASP3, ADRB2, CENPA, ZNF91, ZNF862, RAB27A, DSG2, HLTF, EIF4EBP1, AMH, DSCC1, C2CD2, EED, DCAF8, ATP6V0A2, STAT5B, ATP6V1D, PSME2, LHX1, KIFBP,
DUSP3, CNOT4, PRKACA, GRN, GABRG2, ATP5PB, ADAM5, BZW1, GFI1B, COL6A1, COA1, ARL1, ALAD, HLF
